Set: PCK2
Species: Homo sapiens
Database: Enrichr library LINCS L1000 CRISPR KO Consensus Sigs
Set type: genes differentially expressed after knockdown, knockout, mutation or overexpression of the named gene
Resource: https://maayanlab.cloud/sigcom-lincs/#/Download

Up-regulated or higher (247):
ABHD2, ACP5, ACSL3, ACTA1, ADGRG6, ADI1, AK1, ALCAM, ALDH1A1, ALDH2, ALDH3A1, ALOX15B, ANO1, ANXA1, ANXA3, AOPEP, AQP9, ARNT2, ATP11B, AZGP1, BAD, BAG3, BCL2A1, BLNK, BUD23,
CADM1, CAPRIN2, CAPZA2, CAV2, CD40, CD59, CD81, CD82, CDC42, CDH13, CEP57, CES1, CHI3L1, CIAO3, CKAP4, CKM, CLDN18, CLU, COL9A3, CORO1C, CPB1, CRP, CRYM, CSRP3, CSTA,
CTSE, CTSO, CYP27A1, CYP2E1, DDX3X, DKK3, DMD, DMTF1, DRAM1, EFHD2, EFR3A, EHD3, EI24, EIF1AX, EIF5A, ELOVL4, ENAH, ERBB4, EREG, EXT1, F3, F5, FABP7, FGFR3, FOSB,
FOXG1, FSD1, GABARAPL1, GABRP, GATM, GC, GCLC, GEM, GJA1, GNPTAB, GOLM1, GPNMB, GPR17, GSAP, GSTP1, HEXB, HEY1, HLA-DQA1, HMGA1, HMGN3, HOMER3, ID1, ID4, IGFBP6, IL1RN,
ITGAV, JAG1, JUNB, KCNN4, KDM1A, KDM3A, KLHL21, KLHL41, KRAS, KRT15, KRT81, LBP, LMO4, LRPAP1, LTF, LYPLA1, LYZ, M6PR, MAGED1, MAP3K5, MCTP1, MET, MIA, MLF1, MLF2,
MLLT11, MMP7, MMP9, MNAT1, MSMB, MUC5AC, MYBPC1, MYH2, MYL1, MYL2, MYOF, NDRG2, NDUFV2, NEBL, NLRP2, NMU, NR0B1, NRIP3, NSDHL, NTRK2, OAT, ODC1, OFD1, OMG, ORC1,
ORM1, P3H2, PAPSS1, PBX3, PDE8B, PELI1, PERP, PFN2, PGC, PHLDA1, PKIA, PKM, PLA1A, PLBD1, PLLP, PLPPR1, PLS3, PON2, POPDC3, PPP1R3C, PRPS2, PSAP, PSCA, PTHLH, PVALB,
PWP1, PXDC1, QPCT, RAB11FIP1, RAB13, RGCC, RGS13, RPN1, RTN2, RYR1, S100A12, SALL1, SC5D, SCGB1D2, SCGB2A1, SCN3A, SCPEP1, SERTAD2, SIK1, SIM2, SIRPA, SIRT3, SLC7A5, SMCO4, SMPX,
SMS, SOX9, SPINK1, SPR, SPRR3, SQLE, SRC, SRSF11, SULT1C2, SUSD5, SYNM, TAGLN2, TALDO1, TBC1D9, TESC, TF, TFF2, TLE4, TLR4, TM4SF1, TM4SF4, TM9SF3, TMEM41B, TMSB15A, TNNC1,
TNNI2, TOB1, TPD52L1, TPM2, TPM3, TTN, TUBA1A, TUBB2A, TUBB6, UBQLN2, USP47, VASP, VNN1, VTCN1, VWF, WLS, WNT5A, ZBED2, ZBTB18, ZFAND6, ZNF365, ZNF750

Down-regulated or lower (240):
PTGER4, S100A7, MAPK9, ANKRD10, TSPAN7, CHN1, SST, CD34, PLSCR4, GPA33, CD3D, LGALS3BP, FKBP11, CHGB, CLDN3, FERMT2, TRIM36, MS4A12, AKAP12, HOPX, RPL26L1, ENPP1, NDUFAB1, BAG1, CHP2,
ZG16, MMP1, TGFBR3, CCL8, RPS4Y1, HSD11B2, TFF3, CRABP2, HIGD2A, PTGER2, KIF14, PCK2, CNOT8, CEACAM7, HNRNPAB, KCNJ15, C3, ACAA2, PPARG, ADCY9, MEP1A, NBPF10, GCH1, ITGB2, HSPA13,
TIMM9, PURA, KLRB1, ASS1, MYH11, TENT5C, CLCA1, TRH, REG1B, TFF1, PLA2G2A, AQP3, COL1A1, VPS28, DPP8, TXNDC9, FABP4, ADH1B, SFN, NPR3, DDAH2, MT1M, GCG, CCL13, MGAT4A,
CXCL14, SYT1, PXDN, SLC4A4, RHOB, PDE9A, NVL, IGFBP4, TIMP3, CLDN7, PRDX2, SELENBP1, MICB, MMP11, HOXB7, AQP8, PRPH, CD93, COLEC12, MT1F, WFDC1, SATB2, MALL, CES3, DLK1,
RPL36, LIPT1, CDH6, PSMF1, DENND2D, LIG1, TPSAB1, ALDH6A1, GUCA2A, DSP, WT1, GATA2, PHACTR2, TMEM176B, SCUBE2, SULT1A2, RUFY1, CLIC5, CYBA, GNAQ, PANK3, PCGF2, PRAME, ZBTB35, CRIP2,
FUT8, SERPINF1, EMX2, LAMP5, FOXN3, IFITM1, RSAD2, PBLD, CDKN3, PCK1, NRN1, CA4, CDKN2C, PSMD10, FABP1, OLFM4, SLC2A4RG, IGFBP5, KRT20, ADIRF, HLA-DRA, CAMK2N1, FBLN1, NPRL2, HSD17B8,
ITSN1, EIF4G1, ANK2, GREM1, ETS2, LPAR1, CLCA4, MT1E, KHDRBS3, CCP110, CASP10, SEMA3B, IFI44L, ASPA, CRIP1, SULT1A1, RACK1, CST7, CCT5, ST6GALNAC5, LPP, CLEC2B, DCP1A, PLAC8, TDP1,
LRRC19, LPCAT1, RPL36AL, AMDHD2, HERPUD1, TNFSF4, SLC26A2, LYRM2, GPM6B, PTER, PTTG1, UGT2B17, AOC1, CEACAM6, QPRT, DENND1B, ADM, CYFIP2, MAB21L2, NT5E, MS4A6A, STMN2, LGALS1, MAOA, MSRB2,
THBS1, NELL2, PYCARD, CXADR, RAB11FIP2, PTX3, LOX, SLC27A2, GMFG, MBOAT7, CXCL12, CCNG1, STK10, GAPDH, MFAP5, ST6GALNAC2, PLIN2, HOXD1, OLFM1, MIS12, SLC25A24, RET, PDGFA, DCLK1, COL15A1,
GUCA2B, SLC26A3, PRR5L, FCGBP, MEST, TRPM4, PTGER3, SERPINI1, CHMP4A, LASP1, NR2F2, S100A4, GZMA, PSME1, CGRRF1
